# BRD-A45498368_WYE-125132_SKBR3_3_h_10_um

Organism: Homo sapiens
Source: Harmonizome dataset LINCS L1000 CMAP Signatures of Differentially Expressed Genes for Small Molecules
Set type: small molecule perturbation
Association: gene-small molecule associations by differential expression of gene following small molecule perturbation
Measurement: gene expression by L1000 assay

Increased expression (52):
TSPAN8 HNMT SERPINI1 PIP MAGEA6 CCDC28A NRBF2 SPARC FN1 FGFR1 SH3BP5 CD81 GARRE1 TNS1 PER2 CSNK1E MAGEA3 KLF6 TOB1 MT2A MAB21L2 BACE2 BZW2 CRIP1 PDGFA
IRS2 GPNMB BICC1 ARID5B PLCB4 IGFBP7 TSPAN5 MFAP5 CYP26B1 RALBP1 APOLD1 TSC22D3 DKK3 TXN LRRFIP1 1060P11.3 GREM1 GABARAPL1 LAMP2 RCAN1 ATF3 IFITM1 JMJD1C KDM3A EDEM1
SH3BP4 SRSF6

Decreased expression (31):
- AGT (angiotensinogen)
- AHSG (alpha 2-HS glycoprotein)
- ALB (albumin)
- APOB (apolipoprotein B)
- BAG3 (BAG cochaperone 3)
- C3 (complement C3)
- CAMK2N1 (calcium/calmodulin dependent protein kinase II inhibitor 1)
- CCNE2 (cyclin E2)
- CDC25A (cell division cycle 25A)
- CNN3 (calponin 3)
- DCT (dopachrome tautomerase)
- ESR1 (estrogen receptor 1)
- FHL2 (four and a half LIM domains 2)
- FOLR1 (folate receptor alpha)
- GAL (galanin and GMAP prepropeptide)
- GRIA2 (glutamate ionotropic receptor AMPA type subunit 2)
- GYG1 (glycogenin 1)
- HP (haptoglobin)
- HSPA1A (heat shock protein family A (Hsp70) member 1A)
- ITIH2 (inter-alpha-trypsin inhibitor heavy chain 2)
- LAPTM4B (lysosomal protein transmembrane 4 beta)
- MAMLD1 (mastermind like domain containing 1)
- MLEC (malectin)
- NELL2 (neural EGFL like 2)
- PFN2 (profilin 2)
- SLC26A2 (solute carrier family 26 member 2)
- SPAG4 (sperm associated antigen 4)
- SVIL (supervillin)
- TF (transferrin)
- USP7 (ubiquitin specific peptidase 7)
- WT1 (WT1 transcription factor)
